Gene list: Irinotecan (hydrochloride)_LOX-IMVI
Species: Homo sapiens
Database: Harmonizome dataset Tahoe Therapeutics Tahoe 100M Perturbation Atlas
Description: Irinotecan (hydrochloride) perturbation in LOX-IMVI cell line (Tahoe Therapeutics)
Set type: drug perturbation
Association: gene-drug perturbation associations by differential expression of gene following drug perturbation
Measurement: gene expression by RNA-seq

Increased expression (100):
DTNA, RUNX1, EPB41L2, SRRM2, CD109, GPC6, NUP58, UBR5, EEF1A1, P4HA1, ADAM9, TRIO, EIF1, HSPA8, LUC7L3, GBE1, RPS6, PGK1, ZNF292, TEAD1, RNF145, MYH9, YEATS2, MED13L, RPS12,
RPL23, KTN1, SMYD3, OGA, ACTG1, KDM3A, EYA1, BNIP3, MMP12, SAMD4A, FLNA, EIF4B, PLOD2, ZMYM2, RPL37A, PRRC2C, SMAD3, KMT2C, PICALM, PTK2, PRELID2, HELZ, ATXN1, PPP1R12A, RPL21,
KCNMA1, MLLT3, NACA, HOOK2, ERO1A, ZFAND3, CTNNA1, MSN, CDK19, EGLN1, MGAT5, RB1CC1, HNRNPA1, PCBP2, TPM3, PFKFB3, SMAP1, PRKCE, WSB1, GSK3B, KDM4C, MXI1, JARID2, PNISR, RAB6A,
TANC2, RASSF8, AGAP1, ATP13A3, ANKRD12, AKT3, LOC112694756, SBF2, LIMCH1, EFNA5, NCKAP1, MIDEAS, RBM33, HIVEP2, ANKRD11, NBAS, ENO2, ARID1A, MAP2K1, NCOR2, DLG1, ASAP1, FGFR1, BBX, OSBPL8

Decreased expression (100):
- GAPDH (glyceraldehyde-3-phosphate dehydrogenase)
- VIM (vimentin)
- ABL2 (ABL proto-oncogene 2, non-receptor tyrosine kinase)
- EGR1 (early growth response 1)
- HSPA5 (heat shock protein family A (Hsp70) member 5)
- MDM2 (MDM2 proto-oncogene)
- SMURF2 (SMAD specific E3 ubiquitin protein ligase 2)
- NEDD4L (NEDD4 like E3 ubiquitin protein ligase)
- ADAMTS6 (ADAM metallopeptidase with thrombospondin type 1 motif 6)
- NABP1 (nucleic acid binding protein 1)
- AKAP12 (A-kinase anchoring protein 12)
- VCL (vinculin)
- FTL (ferritin light chain)
- KYNU (kynureninase)
- CD44 (CD44 molecule (IN blood group))
- INTS6 (integrator complex subunit 6)
- AHNAK (AHNAK nucleoprotein)
- CALM1 (calmodulin 1)
- HMGA2 (high mobility group AT-hook 2)
- SAMD3 (sterile alpha motif domain containing 3)
- TMSB10 (thymosin beta 10)
- BRIP1 (BRCA1 interacting DNA helicase 1)
- HDAC9 (histone deacetylase 9)
- SLC8A1 (solute carrier family 8 member A1)
- RPLP0 (ribosomal protein lateral stalk subunit P0)
- TNNC1 (troponin C1, slow skeletal and cardiac type)
- ERRFI1 (ERBB receptor feedback inhibitor 1)
- SP100 (SP100 nuclear body protein)
- PTCHD4 (patched domain containing 4)
- SDCCAG8 (SHH signaling and ciliogenesis regulator SDCCAG8)
- RPS24 (ribosomal protein S24)
- WNT2B (Wnt family member 2B)
- KPNA4 (karyopherin subunit alpha 4)
- IER3 (immediate early response 3)
- CXCL8 (C-X-C motif chemokine ligand 8)
- RPLP1 (ribosomal protein lateral stalk subunit P1)
- ZNF217 (zinc finger protein 217)
- RIGI (RNA sensor RIG-I)
- RAB7A (RAB7A, member RAS oncogene family)
- HSP90AB1 (heat shock protein 90 alpha family class B member 1)
- ZFP36L1 (ZFP36 like 1 zinc finger CCCH-type)
- PHLDA1 (pleckstrin homology like domain family A member 1)
- ZNF804A (zinc finger protein 804A)
- HSP90B1 (heat shock protein 90 beta family member 1)
- RPS25 (ribosomal protein S25)
- JUN (Jun proto-oncogene, AP-1 transcription factor subunit)
- RACK1 (receptor for activated C kinase 1)
- EMP1 (epithelial membrane protein 1)
- DDAH1 (dimethylarginine dimethylaminohydrolase 1)
- HAS2 (hyaluronan synthase 2)
- RAI14 (retinoic acid induced 14)
- CCND1 (cyclin D1)
- PPP1R10 (protein phosphatase 1 regulatory subunit 10)
- FRMD6 (FERM domain containing 6)
- HNRNPC (heterogeneous nuclear ribonucleoprotein C)
- NETO1 (neuropilin and tolloid like 1)
- IPO7 (importin 7)
- MARCKS (myristoylated alanine rich protein kinase C substrate)
- CCL20 (C-C motif chemokine ligand 20)
- CTSB (cathepsin B)
- CD163L1 (CD163 molecule like 1)
- LIMA1 (LIM domain and actin binding 1)
- FOXP1 (forkhead box P1)
- VEPH1 (ventricular zone expressed PH domain containing 1)
- GADD45A (growth arrest and DNA damage inducible alpha)
- RIMS2 (regulating synaptic membrane exocytosis 2)
- IFI16 (interferon gamma inducible protein 16)
- ZNF207 (zinc finger protein 207)
- ADAM32 (ADAM metallopeptidase domain 32)
- ACSL4 (acyl-CoA synthetase long chain family member 4)
- MYC (MYC proto-oncogene, bHLH transcription factor)
- PTPRK (protein tyrosine phosphatase receptor type K)
- GFPT2 (glutamine--fructose-6-phosphate transaminase 2)
- LOC102724023 (glutamine amidotransferase class 1 domain containing 3B)
- SAMD9 (sterile alpha motif domain containing 9)
- SLC38A2 (solute carrier family 38 member 2)
- NFAT5 (nuclear factor of activated T cells 5)
- PNRC1 (proline rich nuclear receptor coactivator 1)
- TFPI (tissue factor pathway inhibitor)
- RPS2 (ribosomal protein S2)
- KLF6 (KLF transcription factor 6)
- PMAIP1 (phorbol-12-myristate-13-acetate-induced protein 1)
- KCNQ3 (potassium voltage-gated channel subfamily Q member 3)
- IFIT2 (interferon induced protein with tetratricopeptide repeats 2)
- TMPRSS15 (transmembrane serine protease 15)
- FBN2 (fibrillin 2)
- DCBLD2 (discoidin, CUB and LCCL domain containing 2)
- GLIPR1 (GLI pathogenesis related 1)
- ERBIN (erbb2 interacting protein)
- DLC1 (DLC1 Rho GTPase activating protein)
- INHBA (inhibin subunit beta A)
- MORF4L2 (mortality factor 4 like 2)
- NTM (neurotrimin)
- RPL6 (ribosomal protein L6)
- EFNB2 (ephrin B2)
- FN1 (fibronectin 1)
- MICAL2 (microtubule associated monooxygenase, calponin and LIM domain containing 2)
- CCT4 (chaperonin containing TCP1 subunit 4)
- ITGA6 (integrin subunit alpha 6)
- NAV3 (neuron navigator 3)
